CPC020 HT29 6H-cladribine-10.0
Homo sapiens, Enrichr library LINCS L1000 Chem Pert

Set type: genes differentially expressed after treatment with a drug or compound
Resource: https://clue.io/

Up-regulated or higher (17):
ANKRA2, ANO10, ANXA11, ATF4, ATRX, BCLAF1, C6orf47, CAB39, CNOT4, FOLH1, GPR22, H4C4, HEMK1, LSM14A, PHGDH, PSMA7, SATB1

Down-regulated or lower (48):
ARMC8, TRMT5, BAD, LMX1B, RPN1, UBR7, DRAM1, GPATCH3, ZNHIT6, OXCT1, CNIH1, TFDP1, DAXX, ZNF79, PLCB3, HROB, ITGB5, DNAJC4, CEP76, ARF6, SLC4A5, FSD1, ZNHIT2, CHIC2, HGF,
CD47, CD84, ZNF787, ANKRD27, NPAS2, ZNHIT3, PSME2, LSR, ZNF783, ATP5MJ, BTN3A1, MYL9, OGFRL1, FGF18, ASB1, COL5A1, C2CD2, PRUNE1, ARHGDIB, GRK3, CDKL5, DECR2, ART3
